# LY-456236

Organism: Homo sapiens
Source: Enrichr library LINCS L1000 Chem Pert Consensus Sigs
Set type: genes differentially expressed after treatment with a drug or compound
Resource: https://maayanlab.cloud/sigcom-lincs/#/Download

Up-regulated or higher (244):
CSRP2, SYNE2, AGT, WFDC2, ZNF277, MCUR1, AP1S1, MMP7, SERPINA6, SSBP1, ST6GAL1, TMT1A, LBP, CNN3, RHOB, SMC1A, ABHD11, GLUL, WDR82, IL1A, HAUS4, RAI14, MSX1, HEBP1, CARHSP1,
LMNB1, NEBL, ARAP2, CARMIL1, COX5A, MCM6, CFI, PCP4, FXYD3, DHRS11, SRC, PDIA3, SH3YL1, ACTR3B, CLDN3, EPHA3, ACAT2, BMP4, ALDH1A1, PIGP, PCYOX1L, ADCY1, SSR3, F3, RGS5,
TPST2, SLC39A8, ATG3, SCAND1, BZW2, VPS72, MDK, MPHOSPH8, RNF141, TIPARP, CSRP1, TGIF1, RARRES2, CSK, MYOF, ALDH1A3, OGFOD1, NPDC1, ID3, HLA-DOB, TPD52L1, SORD, LAMP5, CDKN1B, PSAT1,
SERPINA3, EFHD1, FYN, DLD, COL9A3, ID4, TRAF5, PRKCB, SIRT3, ATP1A2, OPN3, CDC7, TPD52, ECM1, IFI27, MAP2K6, LEF1, SH3GLB2, SLPI, ZFP36L1, THBS2, SH3BGRL, CELSR1, RAB11FIP1, MRPS31,
DMBT1, KANK1, PCCA, PTBP3, ESD, ITGA8, HSPA2, STIMATE, FZD2, SLC25A15, ARHGDIB, GNAS, RBP1, RPA2, IGFBP5, ABCA8, CASP1, C3, QDPR, CA12, FGFBP1, AKR1B10, MN1, ERAP1, CDC25B,
SOX4, DAAM1, IFITM1, IGFBP2, LGALS4, CDH1, GTF2I, SOD2, GPX1, SMARCC1, RAB25, LAMB1, BLNK, MAP7, BAX, QRSL1, SYBU, TTYH1, HIRA, SLC2A5, CPNE1, PPM1H, REG1B, CCNB1IP1, LTBP1,
MID1, SFRP4, TBC1D1, GSTK1, ZFP36L2, TMEM230, RESF1, RCN2, BDH2, LGALS3BP, PCMTD2, EPHB2, DMAC2L, GSTP1, FBXW2, CFB, REG1A, ITGA6, SMAD6, UBE3C, GINS1, GABRP, SMAD1, TMEFF1, FRZB,
CSTA, ZNF652, EIF2S3, HILPDA, CYP1A1, HNRNPA0, U2AF1, NUP85, S100A14, SPP1, EXT1, RAD51C, OLFM4, FGFR3, TIMELESS, RASGRP1, HSD11B2, COL4A1, ZNF43, HEY2, DSTN, JCHAIN, PLBD1, SPINK1, SLC5A6,
TRAPPC6A, SERPINB2, ADA, CASP2, SALL1, ZNF264, MGP, CRABP1, POLR2I, SERPINB5, PTGIS, RPP14, ALDH5A1, TNC, ABI1, PRR15L, DEFA5, FABP5, PRKCD, PTCH1, REL, GATM, ALDH1A2, DNPH1, IDE,
SRSF1, PTGES, TCF7L1, CRABP2, ZKSCAN1, DKK3, GANAB, CYP1B1, GALNT12, ACTB, SKP2, EPHB3, REG3A, GPRC5A, ALDH3A1, IFITM3, RUBCNL, PUS7, RASL12

Down-regulated or lower (245):
ACSL1, MAFF, ADAM9, SNX7, DHCR24, STX3, TFRC, PLK2, ALDOA, TCN1, TMCO1, EVI5, ATP8A1, IL6ST, MAGEA3, CAMP, NDRG1, SLCO4C1, MICALL2, COL1A2, ENPP1, EGR1, CRISP3, ME1, CITED2,
UGT2B28, SLC38A2, AGRN, ARMCX1, FURIN, HGF, NR2F6, IMPA1, BCHE, IRAK1, RTN2, ITGAM, BAD, BNIP3, TMEM158, NAV3, CCL18, BCAP31, MAGEA6, DPP4, EPS8, S100A9, PTPRE, USO1, HMOX1,
NRP1, CRIM1, ACADVL, TGFA, ITPR3, TUFT1, FPR1, CXCL8, S100A12, NQO1, PTN, SELENBP1, GTF2B, SDC4, WASF3, ATP6V0A1, POSTN, ZBTB18, CLTB, AURKB, LMNA, MYO6, ANPEP, GABRE, IL32,
PMP22, ANXA3, PFKP, FTH1, ANXA10, TXNRD1, SPART, GPX3, DDR2, PPP1R14B, LGMN, CRISPLD2, CDA, FMO5, CCN1, EGR3, TENT5A, ABCC3, MAP4K4, SQSTM1, LRP12, SH3BP4, CLEC7A, TESC, FHOD3,
GALE, ZMIZ1, ECT2, AKR1C2, SGK1, DUSP6, PLCB1, MME, SLC25A14, LRPAP1, NR4A1, CSGALNACT1, P4HB, TSPAN4, PLOD2, HERPUD1, CD163, CCN2, RAB11FIP2, EEF1A2, LY96, PKIA, CSF3R, CD69, SLC4A4,
UAP1, ODC1, ASPH, TTN, MYDGF, KRT7, GLDC, GNG11, RERE, MSRB1, RRAGD, ETF1, MMP1, PHLDA2, MYBPC1, PDZK1, ABCF1, DDX3Y, MBNL1, PDGFRA, DKK1, RAB32, NPTX2, CDC50A, SOSTDC1,
EIF1AY, CD55, RCHY1, ACAA1, GNA11, SOCS6, DLK1, GULP1, OGFRL1, FLOT1, P4HA1, PER1, AOX1, BAG6, BEX3, ENO1, KDM5D, NSDHL, SLC1A1, KDM3A, ADO, TUBA4A, DGKZ, ADGRL4, ZNF432,
GPI, PSMD2, SPATS2L, RPS4Y1, EGR2, TSPYL5, S100A11, NPC1, WWTR1, TFPI, ATP2B1, CDKN2C, HOXA5, HBEGF, TBC1D4, COL6A3, ETV1, SPTAN1, EPHA2, PHF1, SLC20A1, FAM50A, PIP, TNFRSF12A, MNDA,
CLGN, CEBPD, FOS, MCTP1, GLRX, ETV5, TNFSF10, GGA1, FZD6, HSD17B2, TMED5, KRT19, NR4A2, SKAP2, MOSPD1, AKR1B1, POPDC3, FOSB, LPAR6, NT5E, VEGFA, PTX3, PLXNA1, SAMD4A, LIMCH1,
POLR2A, KRT23, TENT4A, SLIT2, SREK1, SRPX, CCL4, STUB1, P2RY13, SPAG6, BHLHE41, DDAH1, PLXNA3, QSOX1, UGP2, FOSL1, RELB, COL3A1, AMPD2, DUSP5
